Organism: Homo sapiens
Source: Enrichr library RNAseq Automatic GEO Signatures Human
Set type: genes differentially expressed between conditions of a GEO RNA-seq study

Up-regulated or higher (250):
ABCC3, ABI3, AC079325.6, ACP2, ACSF2, ADA, ADD2, ADGRE2, AIG1, ALDH16A1, APH1B, APOBEC3G, ARAP2, ARRB1, ATP1B3, BATF3, BCAT1, BIRC3, BLTP3A, C10orf105, C12orf57, C1QA, C1QB, C3, C3AR1,
CABP4, CALHM6, CALML4, CASP5, CCNE1, CD79B, CDC42EP4, CDH23, CDK6, CDKN1C, CDYL2, CEACAM3, CEP15, CEP68, CEP78, CH507-42P11.8, CH507-9B2.5, CHST2, CHST7, CKB, CKS1B, CNIH4, CORO2A, CROCC2, CSF1R,
CTSL, CUX1, CX3CR1, CYB561, CYFIP2, CYP2U1, CYP4F22, CYP4V2, DDB2, DMWD, DOC2B, DRAP1, DUSP5, E2F1, EFNB1, ELAVL4, ELMO2, EML4, ENDOD1, EPS8, EVL, FAM110A, FAM162A, FAM20A, FCGR2C,
FCGR3A, FGFRL1, FLT3LG, FMNL2, FNIP2, GCH1, GNG2, GNGT2, GPR137B, GPR155, GPR174, GPR20, GSTA4, GUCY1A1, GUCY1B1, HCAR2, HCAR3, HEG1, HES1, HES4, HMOX1, HOXA1, HSPA7, HSPB1, HSPH1,
HYCC1, ICAM2, ICAM4, IER5, IFT57, IL21R, IL3RA, INSIG1, IRAG1, ITGAL, IVD, JADE2, KIF21B, KIFAP3, KLF12, KLF2, L1TD1, L3MBTL3, LILRB1, LIMD1, LTA, LTB, LYNX1, LYPD2, MAF,
MAGED2, MAP4K2, MGLL, MLC1, MN1, MOV10, MRAS, MS4A4A, MS4A7, MSR1, MTSS1, NAP1L1, NEDD9, NEFH, NEURL1, NFATC1, NOL4L, NOTCH4, NSMF, P2RY1, P2RY10, PAG1, PALM, PAPSS2, PCGF5,
PDZD11, PGGHG, PHC1, PHF19, PHTF2, PIK3CG, PLAGL2, PLD4, PMVK, PPARGC1B, PPM1N, PPP1R17, PPP2R3B, PRR5, PRR5L, PTGDR2, PTGES3, PTP4A3, PTPN13, PWWP2B, QPRT, RAB29, RABEP1, RABGAP1L, RBBP8,
RFTN1, RGS12, RHOC, RHOF, RIN1, RINL, RMC1, RNF122, RP11-603B24.1, RRAS, RUNX3, RYBP, SAXO6, SCRN1, SESN1, SETBP1, SFMBT2, SFTPD, SGPP1, SH2B2, SH2D1B, SH2D3C, SH3PXD2A, SH3RF1, SHISA4,
SIDT2, SIGLEC10, SLC1A4, SLC29A1, SLC2A6, SLC39A13, SLC44A2, SMC2, SNAPC3, SNED1, SNX9, SPN, SPRED1, SRBD1, STK26, SWAP70, SYT17, TAGLN, TATDN3, TBC1D10A, TBC1D10C, TBC1D8, TCF7L2, TCTA, TIAM2,
TJP2, TMC6, TMEM134, TMEM63C, TMTC1, TNFRSF25, TNFRSF8, TPTEP1, TRANK1, TRIM36, TRMT61A, TRPC6, TSPYL3, TTC9, UBASH3B, ULK2, UNC119, UST, VASH1, VMO1, VPS53, WDR62, XYLT1, ZBTB4, ZNF703

Down-regulated or lower (250):
ABHD5, ACAP1, ACSL1, ACTN1, ADAM15, ADAM19, ADAM8, ADAM9, AHR, ALCAM, ALDH1A1, ALDH2, ALOX5AP, ANG, APP, ARHGAP24, ARHGAP26, ARHGEF10L, ARHGEF40, ARRDC4, ASGR1, ASGR2, ASPH, ATN1, ATP6V1A,
BASP1, BAZ2B, BCL3, BHLHE40, BNIP3L, BST1, CAMK2D, CAPG, CCDC149, CCR2, CD14, CD163, CD1D, CD300LB, CD36, CD84, CD93, CD99, CES1, CKAP4, CLEC4D, CLEC4E, CLMN, COL8A2, CR1,
CREB5, CREG1, CRISPLD2, CRTAP, CRTC3, CSF3R, CXCR4, CXXC5, CYP1B1, CYP27A1, DGAT2, DGKD, DUSP3, DYSF, EIF4E3, EIF4G3, EMB, ENC1, ENTPD1, F13A1, F2RL1, F5, FAM117A, FAR2, FBN2,
FCGR1A, FNDC3B, FOS, FOSB, FPR1, FRMD4B, FSCN1, FURIN, FXYD6, FZD2, GALNT7, GAS7, GASK1B, GCA, GLT1D1, GM2A, GPR162, GSN, HDAC7, HEXA, HEXB, HIP1, HLX, HMGB2, HNRNPLL,
HOMER3, HP, HPSE, HSD17B4, IDH1, IER3, IL13RA1, IL1RN, IL6R, IL6ST, INF2, ITGA5, ITGAM, JAML, JUN, KCTD12, KDM7A, KIAA0040, KIAA0319L, KIF13A, LAT2, LATS2, LBR, LGALS2, LHFPL2,
LIN7A, LPAR1, LPGAT1, LTB4R, LYZ, MAFG, MAP2K6, MARVELD1, MBOAT7, MCEMP1, MEGF9, METTL9, MGST1, MICAL2, MLXIP, MNDA, MPP7, MS4A6A, MTARC1, MYCL, NAIP, NCF1, NCF1B, NCF1C, NFE2,
NIBAN1, NIBAN2, NISCH, NLRP12, NLRP3, NME8, NR4A2, NRG1, NT5DC2, NTSR1, OAF, P2RY8, PADI2, PADI4, PARP8, PHACTR2, PIP4P2, PLA2G7, PLAAT3, PLAGL1, PLBD1, PLCB1, PLD3, PLP2, PPIF,
PRKD3, PTAFR, PTPN22, PTPRE, PXN, QPCT, RAB27A, RARG, RASA4, RASA4B, RNASE2, RNASE6, RNF24, RP11-497H16.7, RP11-848G14.5, RUSC2, S100A12, S100A8, S100A9, S1PR3, SCARB1, SCARF1, SELL, SERPINB1, SERPINB8,
SGK1, SGK3, SGMS2, SGSH, SHTN1, SIRPA, SLC16A5, SLC18B1, SLC22A15, SLC22A4, SLC25A29, SLC27A1, SLC2A3, SLC2A9, SLC38A2, SLC40A1, SMARCD3, SNTB1, SOCS3, SPIDR, ST14, STAB1, STEAP4, STX3, SYNGR1,
TDRD9, TFEC, TM6SF1, TMEM121B, TMEM144, TMEM170B, TMEM71, TMEM91, TNFSF8, TNNT1, TPCN1, TREM1, TRERF1, TRPM2, TSHZ3, TTC7A, UAP1L1, VAT1, VCAN, VNN2, WLS, ZBED11, ZCCHC24, ZNF395, ZNF467

Set: Atac-Seq Vivo Immune Zika GSE123541 7
Study: GSE123541
